# Levobupivacaine (hydrochloride)_HepG2/C3A

Organism: Homo sapiens
Source: Harmonizome dataset Tahoe Therapeutics Tahoe 100M Perturbation Atlas
Set type: drug perturbation
Association: gene-drug perturbation associations by differential expression of gene following drug perturbation
Measurement: gene expression by RNA-seq

Levobupivacaine (hydrochloride) perturbation in HepG2/C3A cell line (Tahoe Therapeutics)

Increased expression (100):
EEF2, FNDC3B, MDM2, RACK1, RBM39, KIAA1217, AKAP12, B4GALT5, EIF3A, TNFAIP3, DSPP, RPL3, CAMTA1, DTNA, ITGA2, ERO1A, SPTBN1, SRRM1, MACF1, MALT1, KDM1A, PTK2, MYH9, SF3B1, AFDN,
ELL, HSPA9, GARS1, FRK, RPS12, CTNNA1, TRIO, SLK, HS2ST1, MATR3, SH3GLB1, DDX5, ANXA5, HSP90AB1, SPSB1, FAM168B, PNISR, HIF1A, JAK1, GBE1, HNRNPM, PCCA, SLC41A2, DNAJC5, PARD3,
MYO1B, ASGR2, SNRNP200, ARRDC3, SEPTIN10, PATL1, RPL26, MIER1, CSNK1A1, SPAG9, PPP2R5E, MXI1, GSN, FHIP1A, ID2, USP15, ABAT, SPOPL, FNDC3A, IL4R, DENND4A, EIF3E, OGA, DIP2B, OPTN,
LRMDA, ZMYND8, RELL1, LMTK2, ARHGEF12, TPM3, UBA6, ERC1, UBXN4, MAPK6, RABGAP1, ASPH, HPN, NACA, EFNA5, BIRC3, PRELID2, HLF, FTH1, ZFAND3, SZRD1, RPL17-C18orf32, ARHGAP12, ROBO1, SERINC1

Decreased expression (100):
- IGF2 (insulin like growth factor 2)
- SERPINA1 (serpin family A member 1)
- PLCB1 (phospholipase C beta 1)
- GAPDH (glyceraldehyde-3-phosphate dehydrogenase)
- MT2A (metallothionein 2A)
- SLC38A2 (solute carrier family 38 member 2)
- FN1 (fibronectin 1)
- ERRFI1 (ERBB receptor feedback inhibitor 1)
- FBF1 (Fas binding factor 1)
- NKD1 (NKD inhibitor of Wnt signaling pathway 1)
- PLOD2 (procollagen-lysine,2-oxoglutarate 5-dioxygenase 2)
- GPC6 (glypican 6)
- FTL (ferritin light chain)
- TIMP1 (TIMP metallopeptidase inhibitor 1)
- DLC1 (DLC1 Rho GTPase activating protein)
- APOB (apolipoprotein B)
- SERPINA3 (serpin family A member 3)
- VCL (vinculin)
- ITPR2 (inositol 1,4,5-trisphosphate receptor type 2)
- RPLP1 (ribosomal protein lateral stalk subunit P1)
- RPS24 (ribosomal protein S24)
- PTCHD4 (patched domain containing 4)
- SAMD4A (sterile alpha motif domain containing 4A)
- FARP1 (FERM, ARH/RhoGEF and pleckstrin domain protein 1)
- RPLP0 (ribosomal protein lateral stalk subunit P0)
- APOA2 (apolipoprotein A2)
- C3 (complement C3)
- GPC3 (glypican 3)
- RPS6 (ribosomal protein S6)
- GPAM (glycerol-3-phosphate acyltransferase, mitochondrial)
- PTPRM (protein tyrosine phosphatase receptor type M)
- MBNL2 (muscleblind like splicing regulator 2)
- BCL2L1 (BCL2 like 1)
- HSP90B1 (heat shock protein 90 beta family member 1)
- GMDS (GDP-mannose 4,6-dehydratase)
- TBC1D8 (TBC1 domain family member 8)
- TRIM26 (tripartite motif containing 26)
- FAM107B (family with sequence similarity 107 member B)
- HMGA1 (high mobility group AT-hook 1)
- RPS29 (ribosomal protein S29)
- IGF1R (insulin like growth factor 1 receptor)
- STAU1 (staufen double-stranded RNA binding protein 1)
- OSBPL10 (oxysterol binding protein like 10)
- UBASH3B (ubiquitin associated and SH3 domain containing B)
- ELL2 (elongation factor for RNA polymerase II 2)
- EPAS1 (endothelial PAS domain protein 1)
- SOS1 (SOS Ras/Rac guanine nucleotide exchange factor 1)
- AHSG (alpha 2-HS glycoprotein)
- PABPC1 (poly(A) binding protein cytoplasmic 1)
- ZNF644 (zinc finger protein 644)
- LIMS1 (LIM zinc finger domain containing 1)
- RALGAPA2 (Ral GTPase activating protein catalytic subunit alpha 2)
- CRIM1 (cysteine rich transmembrane BMP regulator 1)
- GCLC (glutamate-cysteine ligase catalytic subunit)
- SLC2A3 (solute carrier family 2 member 3)
- TMEM123 (transmembrane protein 123)
- TMSB10 (thymosin beta 10)
- MAP4K4 (mitogen-activated protein kinase kinase kinase kinase 4)
- TFRC (transferrin receptor)
- LMCD1 (LIM and cysteine rich domains 1)
- CCN2 (cellular communication network factor 2)
- MBNL3 (muscleblind like splicing regulator 3)
- SNTB1 (syntrophin beta 1)
- DOCK4 (dedicator of cytokinesis 4)
- ATP1A4 (ATPase Na+/K+ transporting subunit alpha 4)
- CMIP (c-Maf inducing protein)
- ARIH1 (ariadne RBR E3 ubiquitin protein ligase 1)
- ATXN2 (ataxin 2)
- DHRS3 (dehydrogenase/reductase 3)
- ASAP2 (ArfGAP with SH3 domain, ankyrin repeat and PH domain 2)
- WWTR1 (WW domain containing transcription regulator 1)
- RYBP (RING1 and YY1 binding protein)
- STK17A (serine/threonine kinase 17a)
- LYZ (lysozyme)
- SRGAP1 (SLIT-ROBO Rho GTPase activating protein 1)
- EIF4G3 (eukaryotic translation initiation factor 4 gamma 3)
- FBXL17 (F-box and leucine rich repeat protein 17)
- ENAH (ENAH actin regulator)
- PAWR (pro-apoptotic WT1 regulator)
- TXNRD1 (thioredoxin reductase 1)
- CPE (carboxypeptidase E)
- TNRC6B (trinucleotide repeat containing adaptor 6B)
- GNAS (GNAS complex locus)
- ASH1L (ASH1 like histone lysine methyltransferase)
- HLA-A (major histocompatibility complex, class I, A)
- MAML2 (mastermind like transcriptional coactivator 2)
- NFATC3 (nuclear factor of activated T cells 3)
- RPS27A (ribosomal protein S27a)
- RPL12 (ribosomal protein L12)
- A2M (alpha-2-macroglobulin)
- NAP1L1 (nucleosome assembly protein 1 like 1)
- PTPRG (protein tyrosine phosphatase receptor type G)
- SMURF2 (SMAD specific E3 ubiquitin protein ligase 2)
- PTPRF (protein tyrosine phosphatase receptor type F)
- FRMD5 (FERM domain containing 5)
- UBR3 (ubiquitin protein ligase E3 component n-recognin 3)
- VMP1 (vacuole membrane protein 1)
- SCD (stearoyl-CoA desaturase)
- CTDSPL (CTD small phosphatase like)
- TPM1 (tropomyosin 1)
